Organism: Homo sapiens
Source: CM4AI KOLF21J CRISPRi Gene Perturbation Atlas, Harmonizome

Up-regulated genes (231):
MAML1, LHX6, NPFF, GOLPH3, CLCF1, SULT1C3, LITAFD, SRCAP, TBX20, SLC28A3, OR2D3, NXPE1, NRROS, ASB15, CALHM5, MANSC4, GBX1, MYO1A, GPR12, MUC16, LOC730098, TEX55, REST, SPACA5, KIAA1755,
CSRP3, PHKB, GJB1, TREML1, IL6, CFAP54, FOXG1, CLDN5, AKAIN1, NME9, PM20D1, GABRR1, CLCNKA, TMIGD2, THRSP, TRIM63, PIWIL1, MYADML2, MC4R, VSTM1, NAA35, DRD2, NOAZFP, OR2AG1, CES4A,
SLC25A41, OR51A4, NTN1, BIN2, SLCO1C1, AGR2, CDKN2A, CPA4, ALG10B, INSM1, CCN5, RAX, TLX3, CKM, CD79B, PROZ, MYT1L, HID1, CNTNAP4, MROH6, MAGEH1, FOXD1, HCRTR2, FGD3, TRIM31,
GOLGA8M, R3HDML, DUSP29, RIPK3, ST6GALNAC2, SOX18, FAM161A, ARHGEF35, PFKFB4, SEC14L2, CLDN34, BECN1, ACTL10, PDE6A, DBH, ACE2, DHX33, NFYC, MARVELD3, SHBG, PCDHGB2, COX8C, PNRC2, KLHL22, LY96,
IL1R1, ATP10B, DCTN4, SMPX, RLBP1, ZNF726, HES2, LTBP2, FCN1, EBF2, TSPAN11, NLRP14, LIPH, PMP2, SMC1B, PRR29, CSNK2A3, ATG12, RIOK1, SOAT2, SCRT2, H4C12, LHCGR, GREM2, LRRC72,
RD3, ZNF492, PNLIPRP3, DOK7, TMEM184B, MUC20, SMCO3, PHF24, SLC22A1, F10, C3AR1, MDN1, SBK3, SOX14, LY6G5C, IL1B, LRRN4CL, CLRN1, MFSD12, EOMES, TMPRSS12, RHOT2, GIMAP4, BSND, C8orf74,
ZNF454, FAM234A, SLC25A2, MS4A6E, AMER2, SCNN1G, NOX1, GRIN3B, FPR1, UPK1B, HGD, NOG, C16orf95, OR56B2, AGRP, SMIM31, SNCA, CARD9, WDFY3, ARMCX5-GPRASP2, ANKRD22, OR2A1, MB, EXOC3L4, LIF,
KCNT1, ACR, MESP1, ABHD1, UPB1, GNG14, OR52N4, UBAP1, RERGL, ZAR1L, GATA3, ADGRE3, AWAT1, SCN2B, RPEL1, MGARP, KCNE2, MPP4, NTN4, CCR3, ASCL5, GPR88, MIDEAS, STEAP4, SGCG,
ELOVL3, PDE4B, PDILT, PRSS33, ARHGDIB, KRTCAP2, KIF2B, HORMAD2, CYS1, CEP350, IPO7, PITX1, CDC37L1, TEX29, SPATA31G1, RNF215, HEPACAM, CHRNA5, PAX7, LRTM3, SLC5A8, ZNF222, ATP1B2, ARL5C, LRG1,
RAB7B, PCK1, KLK7, NLRP8, LGALS4, H3-7

Silenced gene: ULBP3
